Gene list: Il-17 Signalosome Robust Feedback GSE150410 2
Species: Mus musculus
Database: Enrichr library RNAseq Automatic GEO Signatures Mouse
Study: GSE150410
Set type: genes differentially expressed between conditions of a GEO RNA-seq study

Up-regulated or higher (250):
1700020L24Rik, A130010J15Rik, Abca3, Abcc4, Acsl3, Acvr1, Adamts16, Adarb1, Adgrg1, Angptl2, Aox2, Apbb1, Arfgef1, Arhgap42, Arhgef40, Arrdc3, Asgr1, B4galt1, Bag3, Bcl2l11, Bcl6, Bhlhe40, Brdt, Btg1, Bzw1,
Camkk1, Casp3, Cbarp, Cbx2, Cbx8, Ccdc28a, Ccng2, Cd93, Cdc25b, Cdon, Cebpb, Cep120, Cimap1d, Clcf1, Clec10a, Cmtm4, Cpt1a, Crem, Crot, Csrp2, Ctc1, Cyp51, Dcaf5, Dctn4, Ddit4l,
Dhcr24, Dlg4, Dnajb13, Dnase2a, Dpysl2, Dyrk1b, Ece1, Elmod2, Epb41l1, Etl4, Evi2a, Ezr, Fam161a, Fam53b, Far1, Fbxo31, Fdft1, Fdps, Fmo1, Fndc3a, Frmd8, Fut8, Galnt2, Garem1, Gja1,
Glis1, Gls2, Gnao1, Gnpda1, Got1, Gpc1, Gpd2, Gper1, Gprc5b, Gtf2ird1, Hcar2, Hdac4, Hmgcs1, Hoxb8, Hr, Hsd17b11, Hsd17b7, Id4, Idi1, Ier3, Ier5l, Igflr1, Il11, Il1rl1, Inka2,
Insig1, Irx3, Irx3os, Kdm7a, Khnyn, Kif13b, Kif21a, Klc1, Klf10, Klf13, Klf2, Klf4, Kmt5c, Krt13, Krt16, Ksr1, Lhfpl2, Map2k6, Map3k6, Mast3, Mef2d, Mfap3l, Mical1, Mindy1, Mitf,
Mknk2, Mmp28, Mnt, Mpp2, Mreg, Msmo1, Mtcl1, Mtmr11, Mxi1, Nemp1, Nfatc1, Nfatc2, Nfe2l2, Nhsl3, Nqo2, Nr4a1, Nr4a2, Nr4a3, Nsdhl, Olfml2a, Osbp2, Osgin1, Pcyt2, Pde4d, Pde8a,
Pdgfra, Per3, Pfkfb4, Pgd, Pgm2l1, Plcd1, Plekha2, Plekha5, Plxnd1, Pnrc1, Polm, Polr2a, Prmt2ip, Prr5, Prune1, Tep1, Ptgfrn, Ptgr3, Ptp4a1, Rasl11b, Rassf3, Rbm47, Rdh10, Rgs2, Rhbdf2,
Rhebl1, Rhoj, Rhoq, Rmnd5a, Rnf122, Rnf125, Rnf217, Rora, Rtkn2, Samd14, Scd2, Sdc1, Septin5, Serpinb8, Sestd1, Sgip1, Sh2b2, Shc2, Shf, Sik1, Siral2, Slc12a2, Slc16a1, Slc16a11, Slc16a13,
Slc25a45, Slc38a6, Smoc1, Spata6, Spry3, Sqle, Srebf2, Srxn1, Stard4, Stk17b, Sun1, Sytl2, Tacc1, Tbl1xr1, Tcim, Tgfbi, Tmx4, Tnfrsf10b, Tnks2, Tob1, Traf3ip2, Trp53inp1, Tsc22d1, Tsc22d3, Tshz1,
Ttc14, Ttc39c, Ttyh2, Tubb2a, Uap1, Ubald2, Ube2h, Ucp2, Ucp3, Ugdh, Ugt1a6a, Usp2, Ust, Vcan, Vdr, Ypel2, Ypel3, Ypel4, Zbtb7b, Zfand5, Zfp52, Zfp703, Zfp760, Zhx2, Zmiz1

Down-regulated or lower (250):
2310022B05Rik 9930111J21Rik1 9930111J21Rik2 Abl2 Adamts5 Adm Adra1d Adrb2 Afap1 Ajuba Akap17b Alkal1 Amd1 Amd2 Amot Amotl2 Ampd3 Ankrd1 Ankrd50 Aopep Apbb1ip Apln Arhgap23 Arhgap28 Arhgap29
Arhgap5 Arhgef10 Arhgef17 Arsj Asap1 Asb15 B3gnt2 Bcar1 Bdnf Bicd2 Bid Bmp4 Calhm5 Cavin2 Cavin4 Ccn1 Ccn2 Ccn4 Ccnd1 Cdc42ep3 Cemip Cers6 Cert1 Cish Cited2
Cnksr3 Coq10b Crim1 Crlf3 Csf1 Ctnnd1 Ctps1 Cyld Cyp1b1 D5Ertd579e Dab2 Dchs2 Dlk2 Dse Dusp5 Dusp7 Dzip1l Edn1 Eef1e1 Efnb2 Ehd4 Eif1a Eif2ak4 Enc1 Epb41l4a
Epha2 Epha4 Erbb3 Esf1 Ets1 Ext1 Fam107b Fam13c Fam241a Fgd3 Fhl2 Filip1l Fmn1 Fosl1 Foxd1 Frmd6 Frs2 Fscn1 Fst Fstl3 Fzd1 Fzd8 Gadd45b Gadd45g Glis2
Glis3 Gls Gnl3 Gpr176 Gsr Gvin2 Hapstr1 Hbegf Hdac7 Hrct1 Iffo2 Ifit2 Irs1 Irs2 Kansl2 Kcnf1 Kctd10 Kctd9 Kifc3 Klhl30 Krt80 Lactb Lamc2 Lasp1 Lats2
Lipt1 Maf Mafk Magohb Maml2 Mcc Mecom Mitd1 Mllt3 Mtus1 Mtus2 Myo10 Myo18a Myo1c Nek6 Ngf Npr3 Npy1r Nr2f2 Nr3c1 Nrg1 Ntn4 Nuak1 Nuak2 Osbpl5
Osr1 Oxsr1 P2ry14 Pak3 Pakap Pag1 Pard6b Pawr Pcdh18 Pdlim2 Phldb2 Pik3cb Plcxd2 Plekhf1 Plpp1 Plxna2 Pparg Ppat Ppp1r12b Ppp1r13l Prkar2b Prkci Prr5l Prss23 Psme2b
Ptchd4 Ptpn14 Ptpn21 Rab30 Rab3ip Rassf7 Rflnb Rhobtb3 Rictor Rnd3 Rnf145 Rras2 Rrp8 Rspo2 Runx1t1 S1pr3 Samhd1 Septin11 Serpina3g Serpina3h Serpina3i Serpine1 Sertad2 Setbp1 Sgk1
Sh3bp4 Sh3gl1 Shb Shroom3 Slc29a2 Slc39a13 Slc5a6 Smurf2 Snx15 Snx7 Snx8 Sorbs2 Sorbs3 Spart Specc1 Srfbp1 Stambpl1 Ston1 Strn3 Styk1 Swap70 Syde1 Syde2 Tasp1 Tax1bp3
Tbx15 Tdrd7 Tead3 Tent5b Tesk2 Tgfb2 Thbs1 Tjap1 Tmod3 Tnfrsf11b Tnfrsf12a Tnfsf15 Tns3 Tor3a Trim16 Tsc22d2 Ubtd2 Vgll3 Wsb1 Wsb2 Wwc2 Zc2hc1a Zfp579 Zfpm2 Zmynd19
